# Bendamustine_KATO III

Organism: Homo sapiens
Source: Harmonizome dataset Tahoe Therapeutics Tahoe 100M Perturbation Atlas
Set type: drug perturbation
Association: gene-drug perturbation associations by differential expression of gene following drug perturbation
Measurement: gene expression by RNA-seq

Bendamustine perturbation in KATO III cell line (Tahoe Therapeutics)

Increased expression (100):
- FTH1 (ferritin heavy chain 1)
- HSP90AB1 (heat shock protein 90 alpha family class B member 1)
- TES (testin LIM domain protein)
- GARS1 (glycyl-tRNA synthetase 1)
- TRA2A (transformer 2 alpha homolog)
- GFPT1 (glutamine--fructose-6-phosphate transaminase 1)
- CTNNB1 (catenin beta 1)
- PPP1R15A (protein phosphatase 1 regulatory subunit 15A)
- ARF4 (ARF GTPase 4)
- HERPUD1 (homocysteine inducible ER protein with ubiquitin like domain 1)
- PDIA6 (protein disulfide isomerase family A member 6)
- HNRNPDL (heterogeneous nuclear ribonucleoprotein D like)
- KRT17 (keratin 17)
- MBNL2 (muscleblind like splicing regulator 2)
- PTMA (prothymosin alpha)
- PCBP2 (poly(rC) binding protein 2)
- ERRFI1 (ERBB receptor feedback inhibitor 1)
- HSP90AA1 (heat shock protein 90 alpha family class A member 1)
- HM13 (histocompatibility minor 13)
- AREG (amphiregulin)
- TOP1 (DNA topoisomerase I)
- CALR (calreticulin)
- POTEF (POTE ankyrin domain family member F)
- PICALM (phosphatidylinositol binding clathrin assembly protein)
- ESRP1 (epithelial splicing regulatory protein 1)
- P4HB (prolyl 4-hydroxylase subunit beta)
- SLC25A36 (solute carrier family 25 member 36)
- GOLGA4 (golgin A4)
- PDIA4 (protein disulfide isomerase family A member 4)
- XPO1 (exportin 1)
- FAM13A (family with sequence similarity 13 member A)
- RBM39 (RNA binding motif protein 39)
- ADAM17 (ADAM metallopeptidase domain 17)
- KMT2E (lysine methyltransferase 2E (inactive))
- EIF2S2 (eukaryotic translation initiation factor 2 subunit beta)
- DSTN (destrin, actin depolymerizing factor)
- MATR3 (matrin 3)
- HSPD1 (heat shock protein family D (Hsp60) member 1)
- HSPA9 (heat shock protein family A (Hsp70) member 9)
- HNRNPA1 (heterogeneous nuclear ribonucleoprotein A1)
- IBTK (inhibitor of Bruton tyrosine kinase)
- CTNNA1 (catenin alpha 1)
- HYOU1 (hypoxia up-regulated 1)
- HBP1 (HMG-box transcription factor 1)
- DPM1 (dolichyl-phosphate mannosyltransferase subunit 1, catalytic)
- YWHAE (tyrosine 3-monooxygenase/tryptophan 5-monooxygenase activation protein epsilon)
- LYZ (lysozyme)
- HSPA5 (heat shock protein family A (Hsp70) member 5)
- RSRC2 (arginine and serine rich coiled-coil 2)
- DNAJB11 (DnaJ heat shock protein family (Hsp40) member B11)
- SLMAP (sarcolemma associated protein)
- SRPRA (SRP receptor subunit alpha)
- CALCOCO2 (calcium binding and coiled-coil domain 2)
- NUP58 (nucleoporin 58)
- HELZ (helicase with zinc finger)
- TNFRSF10B (TNF receptor superfamily member 10b)
- SEPTIN2 (septin 2)
- LGALS3 (galectin 3)
- NPM1 (nucleophosmin 1)
- LAMB3 (laminin subunit beta 3)
- BTAF1 (B-TFIID TATA-box binding protein associated factor 1)
- IARS1 (isoleucyl-tRNA synthetase 1)
- WAC (WW domain containing adaptor with coiled-coil)
- AFTPH (aftiphilin)
- MAP3K13 (mitogen-activated protein kinase kinase kinase 13)
- SNX13 (sorting nexin 13)
- ARIH1 (ariadne RBR E3 ubiquitin protein ligase 1)
- SEC63 (SEC63 protein translocation regulator)
- YWHAG (tyrosine 3-monooxygenase/tryptophan 5-monooxygenase activation protein gamma)
- SRP54 (signal recognition particle 54)
- NARS1 (asparaginyl-tRNA synthetase 1)
- ENO1 (enolase 1)
- SET (SET nuclear proto-oncogene)
- DDX6 (DEAD-box helicase 6)
- PREPL (prolyl endopeptidase like)
- RPLP0 (ribosomal protein lateral stalk subunit P0)
- UBA6 (ubiquitin like modifier activating enzyme 6)
- PRPF40A (pre-mRNA processing factor 40A)
- PSMA7 (proteasome 20S subunit alpha 7)
- BNIP3L (BCL2 interacting protein 3 like)
- GRB10 (growth factor receptor bound protein 10)
- ZFAND3 (zinc finger AN1-type containing 3)
- PRKAR1A (protein kinase cAMP-dependent type I regulatory subunit alpha)
- OGA (O-GlcNAcase)
- KDM2A (lysine demethylase 2A)
- SF3B2 (splicing factor 3b subunit 2)
- TCEA1 (transcription elongation factor A1)
- ATP6AP2 (ATPase H+ transporting accessory protein 2)
- SMAP1 (small ArfGAP 1)
- NFAT5 (nuclear factor of activated T cells 5)
- TMED10 (transmembrane p24 trafficking protein 10)
- EIF5 (eukaryotic translation initiation factor 5)
- HNRNPA3 (heterogeneous nuclear ribonucleoprotein A3)
- SERINC1 (serine incorporator 1)
- ZC3H15 (zinc finger CCCH-type containing 15)
- TCP1 (t-complex 1)
- KLHL24 (kelch like family member 24)
- FTL (ferritin light chain)
- CCNY (cyclin Y)
- RB1CC1 (RB1 inducible coiled-coil 1)

Decreased expression (100):
FGFR2 GMDS LMO7 TMC5 CEACAM5 CEMIP GAPDH NPSR1 EHBP1 ITGA2 EMP1 TMSB10 CD2AP GPRC5A RRBP1 RNF213 ASPH MKI67 H1-0 ACTN4 TMEM45B SEPTIN9 FLNB PATJ ANXA2
BPTF RALGAPA2 WWC1 LRBA CEACAM6 RPL26 MACC1 PCSK5 ELF3 TNFRSF21 ETV6 SCD PLSCR1 MCU TM4SF1 PRSS3 RPL37A MTUS1 FAT1 TMTC2 SLC7A11 COBL IFI6 ABCC3 IFI27
LOC102724023 PRKCA SAMD12 B2M ROCK2 ATP11A LRRTM4 THOC2 TMEM123 HSD17B12 EPCAM MECOM BCL2L1 PHF14 ASAP2 MYO1E ATF7IP2 UBE2H PRKN SLC38A2 AOPEP SHB CD55 ATRX PTPRK
CCDC146 RHPN2 MAML2 SHROOM3 SYNE2 RPS2 ZC3H12B LOC112694756 ONECUT3 AHNAK EEPD1 CDK6 S100A10 TCF12 TUBB4B MACF1 PARP4 MPRIP RPLP1 RPS21 PARP14 ST14 FDFT1 SKAP1 GNAQ
